Organism: Mus musculus
Source: Enrichr library HDSigDB Mouse 2021
Set type: gene signatures collected for Huntington's disease research
Resource: https://www.hdinhd.org/

Genes (14):
Cdk19, Rgs8, Jade2, Them6, Pacsin3, B3galt6, Pigu, Cdk8, Pcca, Sumo1, Ice1, Ighm, Psmc6, Spen

Gene set: Differentially Expressed Insoluble Proteins In Cerebellum Of 8 Wk R6/2 Mice PXD004973
